Organism: Homo sapiens
Source: Enrichr library LINCS L1000 Chem Pert
Set type: genes differentially expressed after treatment with a drug or compound
Resource: https://clue.io/

Up-regulated or higher (50):
- DKK3 (dickkopf Wnt signaling pathway inhibitor 3)
- TCF20 (transcription factor 20)
- MSX1 (msh homeobox 1)
- AK2 (adenylate kinase 2)
- CLEC4A (C-type lectin domain family 4 member A)
- FAM184A (family with sequence similarity 184 member A)
- PROS1 (protein S)
- GRM1 (glutamate metabotropic receptor 1)
- SLC38A6 (solute carrier family 38 member 6)
- SYNE2 (spectrin repeat containing nuclear envelope protein 2)
- CPNE6 (copine 6)
- KIF5B (kinesin family member 5B)
- KAZN (kazrin, periplakin interacting protein)
- ADCYAP1 (adenylate cyclase activating polypeptide 1)
- MLLT11 (MLLT11 transcription factor 7 cofactor)
- CA5BP1 (carbonic anhydrase 5B pseudogene 1)
- CARMIL1 (capping protein regulator and myosin 1 linker 1)
- CLEC16A (C-type lectin domain containing 16A)
- TIPARP (TCDD inducible poly(ADP-ribose) polymerase)
- JAG2 (jagged canonical Notch ligand 2)
- FOXC2 (forkhead box C2)
- AKR1C2 (aldo-keto reductase family 1 member C2)
- NUP133 (nucleoporin 133)
- CLN5 (CLN5 lysosomal BMP synthase)
- C6orf62 (chromosome 6 open reading frame 62)
- BHLHE40 (basic helix-loop-helix family member e40)
- BIRC2 (baculoviral IAP repeat containing 2)
- ETV2 (ETS variant transcription factor 2)
- ADH5 (alcohol dehydrogenase 5 (class III), chi polypeptide)
- CCR9 (C-C motif chemokine receptor 9)
- CRYZ (crystallin zeta)
- PDLIM2 (PDZ and LIM domain 2)
- DUSP22 (dual specificity phosphatase 22)
- RELB (RELB proto-oncogene, NF-kB subunit)
- ACTB (actin beta)
- ATP6V0B (ATPase H+ transporting V0 subunit b)
- TRIM13 (tripartite motif containing 13)
- APRT (adenine phosphoribosyltransferase)
- BNC2 (basonuclin zinc finger protein 2)
- FUBP1 (far upstream element binding protein 1)
- CDKN2A (cyclin dependent kinase inhibitor 2A)
- TMEM230 (transmembrane protein 230)
- CFH (complement factor H)
- IQGAP1 (IQ motif containing GTPase activating protein 1)
- APLNR (apelin receptor)
- COIL (coilin)
- DNMT3L (DNA methyltransferase 3 like)
- RPAP1 (RNA polymerase II associated protein 1)
- PRR14 (proline rich 14)
- DSG2 (desmoglein 2)

Down-regulated or lower (20):
- TNFRSF11B (TNF receptor superfamily member 11b)
- TFDP1 (transcription factor Dp-1)
- TNFRSF25 (TNF receptor superfamily member 25)
- CYP2D6 (cytochrome P450 family 2 subfamily D member 6 (gene/pseudogene))
- AMH (anti-Mullerian hormone)
- ATG9A (autophagy related 9A)
- OGDH (oxoglutarate dehydrogenase)
- CDK16 (cyclin dependent kinase 16)
- EED (embryonic ectoderm development)
- BMAL1 (basic helix-loop-helix ARNT like 1)
- ARHGEF12 (Rho guanine nucleotide exchange factor 12)
- FEZ2 (fasciculation and elongation protein zeta 2)
- POP4 (POP4 ribonuclease P/MRP subunit)
- MAP1LC3B (microtubule associated protein 1 light chain 3 beta)
- ALDH3B1 (aldehyde dehydrogenase 3 family member B1)
- DEFB1 (defensin beta 1)
- GAP43 (growth associated protein 43)
- WASHC4 (WASH complex subunit 4)
- BCKDHB (branched chain keto acid dehydrogenase E1 subunit beta)
- B4GALT4 (beta-1,4-galactosyltransferase 4)

Gene list: CPC015 MCF7 24H-clomiphene citrate (z,e)-10.0
